Organism: Homo sapiens
Source: Harmonizome dataset CM4AI KOLF21J CRISPRi Gene Perturbation Atlas
Set type: gene perturbation
Association: gene-gene perturbation associations by differential expression of gene A following perturbation of gene B
Measurement: gene expression by RNA-seq

Increased expression (223):
DPF3 NRAP FETUB NFAM1 SSTR5 CIITA C19orf38 SUSD2 BIRC3 UBE2U GSG1 UPB1 PGBDF CYP26C1 FRMD7 KLHL34 SELPLG LRRD1 SLC6A1 MAP3K7CL AKAP14 SOX18 SERPINE3 HCST TDRD9
ACY3 INTS3 TPPP KCNU1 SERTM1 TLDC2 RNASE1 NR2F1 WFDC13 NEUROD4 CSNK2A3 LDHC UBA7 SMC1B S100A2 LRRC66 LRRC61 OXT TAS2R13 CAPS CPLX3 ASGR2 ASCL5 DDX43 LY6S
H3-3A TTLL13 ALPG H1-6 H2BC1 FAAH HAO2 GBP4 RAG1 TYROBP CPLANE2 DYNLT4 IRF2-DT LOC122526780 LHFPL7 ACP4 SEPTIN12 CFAP206 DEUP1 CATSPERZ CGB3 DIPK1C AANAT TRPC7 BEST3
PABPC1L2A DDTL ALG10B RBM44 SEMA3G GOLGA6L4 LTBP2 IFIT2 ACOT1 LTF UGT2A1 SIM1 KRT80 KLB IGSF22 ASB4 GPR37L1 IMPG1 VSIG8 ZNF705D ABCA8 COX7A1 VWC2L RPA4 GML
GOLGA6C HPX C11orf16 CDH10 TBXA2R VWA7 IL1A P2RX6 CAMK2B KLF4 MAP3K13 IL17REL ITGBL1 SEMG1 CLIC5 SMKR1 PIH1D2 ARR3 CRYBB2 LCN1 PLA1A CDRT15L2 CYP2D6 EFCAB11 NMBR
INSL3 KCNA3 ADAM18 TTC22 SMPD1 TMEM200B RGS8 SLC6A20 SPHKAP DUSP8 TEX12 PTPN20 SLCO2B1 SPEF1 CFAP61 ITGB7 ARL13A ACSBG2 ZNF703 ANGPTL7 ZNF534 ADGRF5 CMPK2 STMND1 SCN3A
POU3F2 PIK3C2G ALOX15B ANKRD33 FGF18 RERGL TAS2R43 GREM1 TTC36 SLCO1C1 HTR4 PSMA8 RTN4RL1 IDI2 FAN1 CSF3R PRSS51 CABP7 FZD1 ZMYND10 MBOAT4 AZIN2 SPATA32 APOB VAX2
MKKS DDX11 AFMID SLC35F1 ANKDD1B KBTBD8 IDUA BHLHA9 ITGAL NUAK1 AADAT KRT222 STKLD1 EDC3 ANKRD7 EIF4B HNRNPK PAGR1 VEZF1 LRRC63 ARSI TRNAU1AP GLS2 NPIPB4 SNX21
RPS5 DLG4 TMEM92 TCEAL5 RPL24 BSCL2 CHAF1B KHK GPKOW DMPK LETM1 CXADR SP4 RABIF PSMB5 KAT5 PIGT TRUB2 UBL7 IL11 PIGS LIMD1 MADD

Decreased expression (105):
- CFAP299 (cilia and flagella associated protein 299)
- RCSD1 (RCSD domain containing 1)
- BMP8B (bone morphogenetic protein 8b)
- ASB14 (ankyrin repeat and SOCS box containing 14)
- ABCG5 (ATP binding cassette subfamily G member 5)
- FTCD (formimidoyltransferase cyclodeaminase)
- KCNIP3 (potassium voltage-gated channel interacting protein 3)
- ZNF324 (zinc finger protein 324)
- TMC6 (transmembrane channel like 6)
- SCIN (scinderin)
- CBR3 (carbonyl reductase 3)
- CYP7B1 (cytochrome P450 family 7 subfamily B member 1)
- SNTN (sentan, cilia apical structure protein)
- KCNJ13 (potassium inwardly rectifying channel subfamily J member 13)
- TMEM191C (transmembrane protein 191C)
- INHBE (inhibin subunit beta E)
- ATP5MGL (ATP synthase membrane subunit g like)
- CCDC163 (CCDC163 homolog)
- UCMA (upper zone of growth plate and cartilage matrix associated)
- EFNB1 (ephrin B1)
- YPEL4 (yippee like 4)
- FDXACB1 (ferredoxin-fold anticodon binding domain containing 1)
- ZNF442 (zinc finger protein 442)
- PP2D1 (protein phosphatase 2C like domain containing 1)
- FAM186B (family with sequence similarity 186 member B)
- IRF4 (interferon regulatory factor 4)
- LIPA (lipase A, lysosomal acid type)
- SMPDL3A (sphingomyelin phosphodiesterase acid like 3A)
- COL20A1 (collagen type XX alpha 1 chain)
- KPNA7 (karyopherin subunit alpha 7)
- ABCG2 (ATP binding cassette subfamily G member 2 (JR blood group))
- CRYBB3 (crystallin beta B3)
- MAMLD1 (mastermind like domain containing 1)
- GIPR (gastric inhibitory polypeptide receptor)
- P2RX2 (purinergic receptor P2X 2)
- FOXM1 (forkhead box M1)
- SOWAHD (sosondowah ankyrin repeat domain family member D)
- PIK3IP1 (phosphoinositide-3-kinase interacting protein 1)
- CDH22 (cadherin 22)
- PLD6 (phospholipase D family member 6)
- CA5B (carbonic anhydrase 5B)
- CER1 (cerberus 1, DAN family BMP antagonist)
- PCDH20 (protocadherin 20)
- STAB2 (stabilin 2)
- CLEC4A (C-type lectin domain family 4 member A)
- H2AC20 (H2A clustered histone 20)
- GIGYF1 (GRB10 interacting GYF protein 1)
- FHAD1 (forkhead associated phosphopeptide binding domain 1)
- ORMDL2 (ORMDL sphingolipid biosynthesis regulator 2)
- FBXO16 (F-box protein 16)
- TOR3A (torsin family 3 member A)
- USP21 (ubiquitin specific peptidase 21)
- MED13L (mediator complex subunit 13L)
- ATP2C2 (ATPase secretory pathway Ca2+ transporting 2)
- NPIPB11 (nuclear pore complex interacting protein family member B11)
- STRN (striatin)
- PTPRF (protein tyrosine phosphatase receptor type F)
- MAGT1 (magnesium transporter 1)
- USP8 (ubiquitin specific peptidase 8)
- HEATR1 (HEAT repeat containing 1)
- ZNF425 (zinc finger protein 425)
- WDCP (WD repeat and coiled coil containing)
- HECTD4 (HECT domain E3 ubiquitin protein ligase 4)
- B3GNT4 (UDP-GlcNAc:betaGal beta-1,3-N-acetylglucosaminyltransferase 4)
- PRRT1 (proline rich transmembrane protein 1)
- TOR4A (torsin family 4 member A)
- DUSP19 (dual specificity phosphatase 19)
- FAT4 (FAT atypical cadherin 4)
- CAV3 (caveolin 3)
- DTX1 (deltex E3 ubiquitin ligase 1)
- TSEN15 (tRNA splicing endonuclease subunit 15)
- GPC3 (glypican 3)
- GPS2 (G protein pathway suppressor 2)
- RIT2 (Ras like without CAAX 2)
- BRPF3 (bromodomain and PHD finger containing 3)
- ZBTB39 (zinc finger and BTB domain containing 39)
- N4BP1 (NEDD4 binding protein 1)
- HS3ST2 (heparan sulfate-glucosamine 3-sulfotransferase 2)
- TSPAN33 (tetraspanin 33)
- DMTF1 (cyclin D binding myb like transcription factor 1)
- BEGAIN (brain enriched guanylate kinase associated)
- QRFPR (pyroglutamylated RFamide peptide receptor)
- PCDHGA10 (protocadherin gamma subfamily A, 10)
- NPL (N-acetylneuraminate pyruvate lyase)
- MTNR1A (melatonin receptor 1A)
- LSM4 (LSM4 homolog, U6 small nuclear RNA and mRNA degradation associated)
- MPND (MPN domain containing)
- MCRS1 (microspherule protein 1)
- DNAH17 (dynein axonemal heavy chain 17)
- PRSS3 (serine protease 3)
- NAA80 (N-alpha-acetyltransferase 80, NatH catalytic subunit)
- PGBD2 (piggyBac transposable element derived 2)
- ZNF689 (zinc finger protein 689)
- FEN1 (flap structure-specific endonuclease 1)
- ARID4B (AT-rich interaction domain 4B)
- RNF26 (ring finger protein 26)
- RCC1 (regulator of chromosome condensation 1)
- TRPM3 (transient receptor potential cation channel subfamily M member 3)
- LCA5 (lebercilin LCA5)
- HPS3 (HPS3 biogenesis of lysosomal organelles complex 2 subunit 1)
- TRERF1 (transcriptional regulating factor 1)
- MAML2 (mastermind like transcriptional coactivator 2)
- TULP4 (TUB like protein 4)
- CAVIN4 (caveolae associated protein 4)
- CDC20 (cell division cycle 20)

Set: ZNF593
zinc finger protein 593.  (NCBI Entrez Gene Database, 51042)
